Organism: Homo sapiens
Source: Harmonizome dataset NIBR DRUG-seq U2OS MoA Box Gene Expression Profiles
Set type: drug perturbation
Association: gene-drug perturbation associations by differential expression of gene following drug perturbation
Measurement: gene expression by RNA-seq

Increased expression (194):
MT2A, MT1E, HMGA1, RPS27, EIF4EBP1, RPL38, MFSD2B, RPLP2, NDUFB10, RPL37A, ATOX1, FAU, ROMO1, UPP1, RPS15, TXNRD2, MCM4, RPS3, COX6B1, NDUFAF8, RPL18A, TMEM109, UBC, S100A2, TMEM9,
CIB1, S100A6, RPL35A, KISS1, MLF2, CCNI, RPS5, GADD45GIP1, SSNA1, NDUFA9, PYCR1, COX8A, RPL18, TSPO, TRAP1, NDUFA11, RPL41, RRP9, BLVRB, CST3, RPL15, APEH, C19orf33, SELENON, RPS7,
UQCC3, RPS29, NDUFS7, NME1, RPL28, DNPH1, PLEC, PSMB6, NF2, SNU13, RPSA, RPS14, LGALS1, RHOG, RPL37, PSMB3, OCIAD2, SSR4, TPM2, TIMM17B, MZT2B, SEC61A1, CCND3, POLR2E, ASL,
TSTD1, SNRPD2, PRDX5, ERGIC3, RPL31, NDUFB7, CCDC85B, MZT2A, P4HB, MYL12B, PSMC3, SIGMAR1, COX4I1, AXL, DTYMK, MRPL36, RPS2, PSMA7, NDUFC2, TIMM13, LMNA, NDUFA3, COX6A1, RAD51C, PSMD2,
ZNRD2, PTGES2, FES, BCL7C, RPS21, RACK1, BAX, LRRC75A, LINC02762, DMAC1, RPS18, EIF5AL1, PSME2, SNRPB, MICALL1, GSTO1, PTCD1, TBCB, NTHL1, CARHSP1, TAGLN2, TOMM40, ARC, TOMM5, FAHD2A,
ATP5F1D, VSTM1, BOP1, PHGDH, TRIM58, SYNGR1, ECI1, CENPX, TMEM147, TRIB3, PACSIN3, NR2F6, GDI1, RUVBL2, TSC22D4, ATP5MF, FIBCD1, SHISA5, CHURC1-FNTB, ATP5F1E, LAMC2, OBSL1, SCAND1, GALE, PCK2,
RNF181, GIT1, UQCR11, UQCR10, DPM3, PAQR4, PSMD12, TMEM214, GSDMD, GALK1, CD81, SYTL3, AGTRAP, TRPM2, MICOS13, TAGLN, DHX37, TIMP1, AP2S1, YIF1A, MCRIP1, NDUFA13, IFRD2, DNASE1, MRPL40,
MRPL13, ELOVL1, CDT1, MDH1, MAPKAPK3, YWHAB, CLMB, CTU1, AURKAIP1, YIF1B, SNX8, TALDO1, TXNL4B, FTL, AP1S1, NHP2, NPDC1, MVP, CSNK2B

Decreased expression (86):
- CRYAB (crystallin alpha B)
- TPM1 (tropomyosin 1)
- TMSB4X (thymosin beta 4 X-linked)
- SMIM29 (small integral membrane protein 29)
- CMTM3 (CKLF like MARVEL transmembrane domain containing 3)
- ACTG1 (actin gamma 1)
- TNNT1 (troponin T1, slow skeletal type)
- RRM2 (ribonucleotide reductase regulatory subunit M2)
- CALM2 (calmodulin 2)
- CXCL14 (C-X-C motif chemokine ligand 14)
- FOXS1 (forkhead box S1)
- COL1A1 (collagen type I alpha 1 chain)
- MAGED1 (MAGE family member D1)
- WNT11 (Wnt family member 11)
- HNRNPD (heterogeneous nuclear ribonucleoprotein D)
- POTEF (POTE ankyrin domain family member F)
- FSTL1 (follistatin like 1)
- PRAME (PRAME nuclear receptor transcriptional regulator)
- MARCKSL1 (MARCKS like 1)
- PPM1G (protein phosphatase, Mg2+/Mn2+ dependent 1G)
- PTMA (prothymosin alpha)
- WWP2 (WW domain containing E3 ubiquitin protein ligase 2)
- GNAS (GNAS complex locus)
- CLPTM1L (CLPTM1 like)
- ATP6V0C (ATPase H+ transporting V0 subunit c)
- TLN1 (talin 1)
- NFKBIA (NFKB inhibitor alpha)
- HNRNPAB (heterogeneous nuclear ribonucleoprotein A/B)
- DHRS2 (dehydrogenase/reductase 2)
- STMN1 (stathmin 1)
- CBX1 (chromobox 1)
- YWHAZ (tyrosine 3-monooxygenase/tryptophan 5-monooxygenase activation protein zeta)
- MUSK (muscle associated receptor tyrosine kinase)
- SENP1 (SUMO specific peptidase 1)
- FTH1 (ferritin heavy chain 1)
- PCBP1 (poly(rC) binding protein 1)
- BIRC7 (baculoviral IAP repeat containing 7)
- GSN (gelsolin)
- KTN1 (kinectin 1)
- LOXL4 (lysyl oxidase like 4)
- RPS4X (ribosomal protein S4 X-linked)
- CAP1 (cyclase associated actin cytoskeleton regulatory protein 1)
- UBE2E3 (ubiquitin conjugating enzyme E2 E3)
- SPARC (secreted protein acidic and cysteine rich)
- TMEM106C (transmembrane protein 106C)
- ID1 (inhibitor of DNA binding 1)
- RPL23 (ribosomal protein L23)
- MCM3 (minichromosome maintenance complex component 3)
- KLK6 (kallikrein related peptidase 6)
- TMEM9B (TMEM9 domain family member B)
- GABARAP (GABA type A receptor-associated protein)
- MYL6 (myosin light chain 6)
- ANXA5 (annexin A5)
- PGK1 (phosphoglycerate kinase 1)
- PMEPA1 (prostate transmembrane protein, androgen induced 1)
- NONO (non-POU domain containing octamer binding)
- ATP6AP1 (ATPase H+ transporting accessory protein 1)
- TARDBP (TAR DNA binding protein)
- HEXIM1 (HEXIM P-TEFb complex subunit 1)
- MAEA (macrophage erythroblast attacher, E3 ubiquitin ligase)
- SCX (scleraxis bHLH transcription factor)
- MMP2 (matrix metallopeptidase 2)
- HNRNPA2B1 (heterogeneous nuclear ribonucleoprotein A2/B1)
- DST (dystonin)
- CYTH3 (cytohesin 3)
- SMARCA5 (SNF2 related chromatin remodeling ATPase 5)
- APEX1 (apurinic/apyrimidinic endodeoxyribonuclease 1)
- UBAP2 (ubiquitin associated protein 2)
- RPL11 (ribosomal protein L11)
- ERH (ERH mRNA splicing and mitosis factor)
- SLC39A10 (solute carrier family 39 member 10)
- VPS72 (vacuolar protein sorting 72 homolog)
- ZC3H15 (zinc finger CCCH-type containing 15)
- CLTC (clathrin heavy chain)
- CPA4 (carboxypeptidase A4)
- NDN (necdin, MAGE family member)
- REST (RE1 silencing transcription factor)
- COPA (coat protein complex I subunit alpha)
- CHMP4B (charged multivesicular body protein 4B)
- LRRC37B (leucine rich repeat containing 37B)
- EEF1A1 (eukaryotic translation elongation factor 1 alpha 1)
- DHCR24 (24-dehydrocholesterol reductase)
- ALDH3B1 (aldehyde dehydrogenase 3 family member B1)
- CD70 (CD70 molecule)
- MRGBP (MRG domain binding protein)
- CDKN3 (cyclin dependent kinase inhibitor 3)

Gene list: BA-40-IU73_10uM
Dose=10uM, Nvp-baw2881, Inhibitors of Signal Transduction Pathways;Protein Kinase Inhibitors targeting KDR (Novartis, 16004702)
Link: https://pubchem.ncbi.nlm.nih.gov/compound/16004702
